Gene set: GSE228106 0 V 4 PACLITAXEL HUMAN
Species: Homo sapiens
Database: Enrichr library RummaGEO DrugPerturbations 2025
Study: GSE228106
Set type: genes differentially expressed after treatment with a drug or compound
Resource: https://rummageo.com/

Up-regulated or higher (675):
AAMDC AASDHPPT ABCA3 ABCC10 ABT1 ACAD8 ACD ACTN1 ACTN4 ACVR1 ADAM10 ADAM23 ADAMTS6 ADAMTS9 ADAMTSL1 ADCY7 ADD1 ADGRE1 AIDA AKIRIN2 AMFR AMMECR1 AMPD3 AMPH ANAPC4
ANKFN1 ANKRD50 ANPEP AOX1 APLP2 ARAP2 ARAP3 ARHGAP18 ARHGAP23 ARHGAP5 ARHGEF12 ARHGEF7 ARL4C ARMCX2 ARMCX4 ARPC3 ARPC5L ARRDC3 ARX ASB5 ASCC3 ASF1A ATF7IP ATL3 ATP10D
ATP2C1 ATP6V1A AUTS2 AVEN AXL BACE1 BACE2 BAG6 BAK1 BCHE BLOC1S5 BOD1L1 BRD2 BRMS1L BRPF3 BTN2A1 BTN3A3 BUB1B-PAK6 BUD13 C11orf24 C11orf96 C13orf46 C18orf54 C19orf33 C1orf198
C2CD2L C4BPB C6orf132 C6orf163 C6orf47 CALD1 CAPN2 CARD6 CASP8AP2 CCDC167 CD274 CD2BP2 CD59 CD63 CD99L2 CDC40 CDC50A CDC5L CDKN2AIP CDSN CDT1 CEMIP2 CENPU CENPW CEP295
CEP85L CHCHD7 CHEK1 CHLSN CHMP2A CHRDL1 CHST14 CLIC1 CLNS1A CLPTM1L CMTM6 CMTR1 CNDP2 CNN2 CNPY3 COCH COL11A1 COL6A1 COPZ2 CORO1B CPED1 CPHXL CPNE4 CPNE5 CRY2
CRYAB CRYBG1 CSNK1D CSNK2B CSRP1 CT45A10 CTBP1 CTSZ CTTN CWC15 CWF19L2 CYB5R3 CYBA CYP4Z1 DAXX DBNL DCAF16 DCBLD1 DCBLD2 DCTD DCUN1D5 DDO DDTL DDX6 DDX60L
DEFB103A DEK DENND2A DERL2 DHX16 DHX58 DICER1 DKK2 DLGAP4 DNAH5 DNAJC3 DPEP1 DPEP3 DPF2 DRAP1 DRC8 DRD4 DSE DSPP DST DTNA DTX3L DUSP10 DUSP22 DXO
DYNC1LI1 DYNLL2 E2F3 EFNB2 EHD4 EIF1AD EIF3D ELOVL5 ENDOD1 ENG EOGT EPB41L2 EPGN EPS8 EPSTI1 ERAP1 ERCC4 EXOC2 EXOC3 EXT1 F3 FADD FADS2 FAM111A FAM120A
FAM120AOS FAM163A FAM3A FANCE FARS2 FAT1 FAT4 FAU FBXO9 FBXW7 FGF11 FGF13 FGFRL1 FIBP FKBP2 FKBPL FLNC FOXO3 FOXP4 FOXRED1 FRG1 FRMD4B FRYL FUNDC2 FURIN
G0S2 GABARAPL2 GABRA3 GABRA6 GADD45B GAK GALC GASK1B GBP1 GBP4 GCNT2 GHR GIMAP2 GIMAP6 GJA1 GJB2 GLIPR1 GLO1 GMEB2 GOLGA3 GOLIM4 GOPC GPANK1 GPATCH11 GPNMB
GPRASP2 GPX1 GTF3C6 H2BC4 H3C7 HACE1 HAUS3 HCLS1 HIF1A HIKESHI HLA-DRB3 HLA-E HNRNPUL2 HOMER2 HPS3 HSF2 HSPB1 HTATSF1 HYLS1 HYOU1 ICAM1 IFI16 IFI44 ILRUN ING3
INTS4 IRF2 ITFG1 ITGA6 ITGB3 ITGB8 ITPKB JAM3 JARID2 JMJD8 JRKL KANK2 KCNH5 KCNK1 KDM2A KIAA0232 KIFC1 KLF2 KLF8 KLHDC3 KLHL4 KLHL5 KRT222 KRT33B LAMB3
LAMP1 LAMP2 LAMTOR1 LAP3 LDB2 LEMD3 LENG8 LIMCH1 LIPH LNPEP LRPAP1 LRRC2 LRRC34 LRRC51 LTF LY75-CD302 LYRM2 LYRM4 MACROD2 MAEA MAGT1 MAMDC2 MAN1A1 MAN2B2 MAP3K11
MAP3K7 MAP3K7CL MAPK13 MAPRE2 MAT1A MBOAT1 MCTP2 MDK MEA1 MED17 MED20 MED28 MEGF10 METTL26 METTL2B MFAP3 MGLL MGST2 MMP12 MMS22L MRE11 MRFAP1 MRPL48 MRPL49 MRPS10
MRPS18A MRPS18B MRPS6 MSANTD3 MSR1 MTCH1 MTHFSD MTR MTSS1 MXRA7 MYH15 MYH9 MYL9 MYRF N4BP1 NAA16 NAXD NEB NELFA NELFE NFXL1 NFYA NGRN NOL4L NOL7
NOTUM NPAT NQO2 NRG3 NRIP1 NSD2 NSUN3 NT5E NTN4 NUDT3 NUP153 NXPE2 OAZ1 ORC3 ORMDL2 OTOGL P2RX5 P4HA3 PABPC1L2A PAFAH1B2 PALM2AKAP2 PANX1 PARVA PAX6 PBDC1
PCDH17 PCDH20 PCDH7 PCDHA10 PCDHB16 PCDHB2 PCDHGA11 PCDHGA5 PCGF3 PDCD1LG2 PDLIM3 PDLIM7 PGAP1 PHAX PHF23 PHF3 PHIP PICALM PIGG PKHD1 PLA2G15 PLCB1 PLCB3 PLCB4 PLCXD1
PLEC PLEKHG7 PLIN2 PLS3 POFUT2 POGLUT3 POU2F2 PPARGC1A PPP1CA PPP1R18 PPP1R1C PQBP1 PRDM1 PSG5 PSMB8 PSMB9 PSME2 PSMG4 PSORS1C1 PSPN PTCHD1 PTH1R PTP4A1 PTPRK PUS3
QSOX1 RAB28 RALY RAMP1 RANBP9 RARS2 RASAL2 RBM4 RBP1 RBPJ RCOR1 RECQL REEP5 REV3L REXO2 RHOA RING1 RIPK1 RNASEH2C RNF112 RNF121 RNF214 RNF31 RNF4 RNGTT
RPL22L1 RPL7L1 RPP21 RPS10 RRAGB RRP36 RWDD1 SACK1B SAMD7 SAMD9 SAMD9L SART1 SCML1 SEC14L3 SEL1L SELENOH SEMA3A SEMA3E SEMA6A SENP6 SERINC1 SERPINB7 SERPINB9 SF3B2 SGSH
SH3TC1 SHC3 SIRAL1 SIX4 SKIC2 SLAIN2 SLC15A1 SLC15A3 SLC19A1 SLC20A2 SLC25A4 SLC25A53 SLC30A9 SLC35B2 SLC35B3 SLC39A7 SLC43A3 SLC75A1 SLFN13 SLPI SMAP1 SMC3 SMIM10 SMPD1 SNX19
SNX3 SPAG9 SPATS2L SPINDOC SPINK14 SPINK6 SPTY2D1 SRD5A1 SSR1 SSX7 ST14 STEAP1B STIM2 STK25 STK38 STT3B STX18 SUSD1 SYNJ1 SYNJ2BP SYT9 SYTL3 TADA2B TAF11 TAGLN
TAPBP TAPBPL TBC1D14 TBC1D4 TBCC TCF19 TCN2 TCTA TDO2 TEC TEX48 TGFB2 THAP12 THBS1 THUMPD1 TIE1 TIMP2 TINF2 TIPARP TJP2 TLR2 TM4SF18 TMCC3 TMEM141 TMEM14C
TMEM216 TMEM33 TMEM40 TMEM50B TMOD3 TMX4 TNFAIP2 TNFRSF11B TNFRSF14 TNFRSF1B TNFSF15 TNIP2 TNIP3 TOR1AIP2 TOR1B TOX4 TPM1 TPM2 TPM4 TPPP TRABD2A TRADD TRAM2 TRIM21 TRIM26
TRIM27 TRIM43B TRIM56 TRIM6-TRIM34 TRMT11 TRPV4 TSPYL1 TTK TUBB2A TUT1 TXNDC5 TXNL1 UBA7 UBE2A UBE2J1 UBE2L6 UBE2Z UBE4A UBR3 UBXN1 UCHL3 UFL1 UGDH UNC13C USP45
USP9X UVSSA VAMP5 VAMP8 VARS1 VGLL3 VPS35 VPS37C VPS52 WDR1 WDR46 WDR7 WDR74 WFDC2 WWC2 YAP1 YIF1A YIPF3 YWHAZ ZBTB12 ZBTB49 ZC3H12C ZC3H7A ZC3HAV1 ZCCHC4
ZDHHC11 ZDHHC24 ZDHHC5 ZFP3 ZFP91 ZFPL1 ZGRF1 ZHX1 ZMYM3 ZNF202 ZNF212 ZNF22 ZNF292 ZNF354C ZNF442 ZNF451 ZNF501 ZNF502 ZNF506 ZNF530 ZNF611 ZNF816 ZNF880 ZUP1 ZYX

Down-regulated or lower (935):
AAAS, AACS, AADAT, AASDH, ABCA2, ABCD3, ABHD14B, ACAA2, ACADM, ACE2, ACTR3B, ADA, ADCY8, ADGRB2, ADGRE5, ADGRL1, ADGRV1, ADO, ADORA2B, ADPRS, AFG3L2, AGL, AGO3, AGTRAP, AHCYL1,
AIF1L, AIFM2, AIG1, AK1, AK2, AK4, AKAP5, AKIRIN1, AKR7A2, ALDH1A3, ALKBH2, ANKRD17, ANKRD26, ANKRD29, ANOS1, ANTXR2, ANXA3, ANXA6, ANXA7, AP3M1, APEX1, APOLD1, ARFGEF3, ARHGAP24, ARHGAP28,
ARHGAP44, ARHGAP8, ARHGEF10L, ARHGEF16, ARHGEF26, ARHGEF4, ARK2N, ARMH3, ARNT2, ARRB2, ASB13, ASCC1, ASIC1, ATAD1, ATAD2B, ATG2B, ATP5F1A, ATP5F1C, ATP5IF1, ATP5MK, ATPAF1, AUNIP, AVPI1, AWAT1, B9D2,
BAIAP2, BBS4, BCAR3, BCAT2, BDH1, BEND7, BFSP1, BICC1, BMP2K, BMP7, BRD3OS, BSDC1, BTAF1, BTRC, C14orf132, C17orf114, C1orf174, C1orf226, C1QL3, C20orf96, C2CD4C, C9orf153, CABLES1, CABYR, CACNB3,
CACNG8, CALML6, CAMK1, CAMK1D, CAMK4, CASQ2, CAVIN4, CCDC150, CCDC163, CCDC169-SOHLH2, CCDC18, CCDC6, CCDC7, CCDC77, CCDC78, CCND2, CCNI, CCNY, CD160, CDC25C, CDC7, CDCP2, CDK11B, CDK14, CEBPA,
CEMP1, CENPC, CEP104, CEP192, CEP55, CEP76, CEP85, CEP89, CFAP299, CHCHD1, CHST15, CHTOP, CIB2, CIROZ, CITED4, CLCN4, CLOCK, CLSTN1, CNNM2, CNNM4, CNOT6L, COA7, COG2, COL18A1, COL4A6,
COMMD3, COPS4, COQ10A, COQ2, COQ9, COX15, COX18, CPE, CPEB3, CPNE7, CPT2, CRACD, CREG1, CROCC, CRYBG2, CSNK2A2, CTAGE6, CTIF, CTPS1, CUEDC2, CUL2, CWF19L1, CXXC1, CYP24A1, DAB2IP,
DACH2, DCK, DCLK1, DDOST, DDX50, DDX56, DFFA, DFFB, DGLUCY, DHRS1, DHRS7B, DIPK1A, DIRAS1, DIS3L, DIS3L2, DMAP1, DNAJC1, DNAJC13, DNAJC16, DNAJC9, DNMT3B, DOCK7, DPH5, DRAM2, DSC3,
DTX4, DVL1, DYM, DYNC2H1, DYNC2I1, DYNLT1, DYRK3, E2F6, ECD, ECHDC2, EEF1A2, EEF1B2, EEIG2, EFCAB14, EFNA3, EIF2S3, EIF3C, EIF3L, EIF4A2, EIF4B, ELAC1, ELFN2, ELP2, EMP1, ENO2,
ENOPH1, ENOSF1, ENOX1, ENTPD1, ENTPD7, EPC1, ERBB4, ERC2, ERMAP, ERMARD, ERMP1, ETHE1, ETV4, ETV6, EVPL, EXOC1, EXOC6, EXOC6B, EXOSC1, EXOSC10, EXTL2, EYA2, F2RL1, FA2H, FAAP20,
FAF1, FAM107B, FAM13A, FAM167A, FAM171A2, FAM20C, FAM219B, FAM241B, FAM76A, FAN1, FBH1, FBLN5, FBXL16, FBXO17, FBXO2, FBXO42, FBXO43, FBXO44, FGFBP3, FGFR4, FGGY, FHIT, FHL2, FIP1L1, FKBP3,
FLOT2, FNBP1L, FOXA1, FOXJ3, FRAS1, FRAT2, FREM2, FSTL3, FUOM, FYCO1, G3BP2, GAB3, GAD1, GALE, GAREM1, GARNL3, GAS2L1, GCHFR, GDI2, GHITM, GLDC, GLIS2, GLMN, GMEB1, GNA12,
GNAI3, GNAZ, GNB1, GNL2, GPN2, GPR157, GPRC5A, GPRC5D, GPSM2, GRAMD1A, GRB14, GRID1, GRSF1, GSTO2, GTF2B, GTF2IRD1, GUCY1A2, GXYLT2, H2AC11, H2AC21, H2AC25, H2BC18, H2BC21, H2BC26, H3-7,
H3C13, H4C15, HACD4, HADHA, HAGHL, HAUS1, HAUS4, HDAC1, HEBP1, HEBP2, HECTD3, HELQ, HENMT1, HERC4, HERC5, HERC6, HES7, HEXIM1, HIF1AN, HIPK1, HMOX1, HNRNPA1, HNRNPD, HNRNPDL, HNRNPF,
HOMER3, HOOK1, HP1BP3, HPCAL4, HPS1, HPS6, HPSE, HSBP1L1, HSD17B11, HSPA14, HTR7, IDE, IFIT5, IFT25, IFT54, IFT70B, IGSF3, IGSF8, IL27RA, IMPDH2, INTS10, INTS11, INTS13, IQUB, ITPR2,
JAGN1, JCAD, JMJD1C, KANSL1, KAT14, KATNA1, KATNAL2, KAZN, KCNG3, KCNK13, KCNK5, KCTD1, KCTD15, KGD4, KIAA1191, KIF11, KIF14, KIF1B, KIF26A, KIF2C, KIFBP, KIFC3, KLF11, KLHL21, KLHL27,
KLHL8, KPNA6, KPNA7, KTI12, KYAT3, L3MBTL4, LAMA4, LAMTOR5, LARP4B, LCLAT1, LCOR, LDB2, LEF1, LGALSL, LIN54, LLGL1, LPAR3, LPCAT2, LRIG2, LRMDA, LRP8, LRPPRC, LRRC20, LRRC41, LRRC42,
LRRC8C, LRRC8E, LSR, LTAP1, LTBR, LYPLA2, LZIC, MACROH2A2, MAD2L2, MAGEA12, MAGEC2, MAOA, MAP3K15, MAP3K5, MAP3K6, MAPK8, MBD1, MCEE, MCOLN2, MCU, MDH1, MED12L, MED18, MED8, METTL4,
MEX3A, MFF, MGST1, MICU1, MIMS1, MINDY4, MIOS, MKNK1, MLF2, MLLT10, MMACHC, MMS19, MNMIP1, MPPE1, MPZ, MRPL1, MRPL10, MRPL30, MRPL34, MRPS16, MRPS18C, MRPS21, MSH2, MSRB2, MST1R,
MTCL2, MTERF2, MTF2, MTFR1L, MTHFD1L, MTHFD2L, MTMR9, MTPAP, MTRF1L, MTSS2, MTURN, MTUS1, MTX2, MUL1, MUTYH, MYEOV, MYH14, MYL12A, MYOF, MYT1, N4BP3, NAAA, NACC2, NADK, NAT9,
NBEA, NBPF3, NCOA3, NCOA5, NCR3LG1, NDST2, NDUFB8, NDUFS1, NDUFS5, NECAB3, NEURL1B, NFASC, NFKB2, NFYC, NHSL1, NKD2, NLGN2, NMNAT1, NMT2, NMU, NOA1, NPHP4, NPM3, NPRL2, NSUN4,
NSUN6, NUDT13, NUDT5, NUDT9, NUP54, ODAD2, OGDHL, OR4F16, OR4F29, OSBPL1A, OSBPL3, OSGEP, OTUD3, OTX1, OXA1L, P3H1, P3H3, PACSIN3, PAFAH2, PALB2, PALD1, PANK1, PAQR3, PAQR5, PAQR7,
PARD3, PARK7, PARM1, PARVB, PCBD1, PCBD2, PCCA, PCED1B, PCGF2, PDCD11, PDCD2, PDE6C, PDE9A, PDK2, PDK3, PDXDC1, PDZD4, PEX5, PEX7, PFDN2, PFKP, PGCKA1, PHACTR4, PHB2, PHC2,
PHETA1, PHF21B, PHGDH, PI4K2A, PIAS2, PICK1, PIDD1, PIF1, PIGY, PIH1D1, PIK3AP1, PIK3C2B, PIMREG, PIP4K2A, PITHD1, PLAC8, PLCE1, PLEKHG4B, PLEKHG5, PLEKHH1, PLEKHM2, PLPP2, PLXNB1, PMEPA1, PMFBP1,
PNPLA3, PNPLA4, PODXL2, POLG2, POLL, POLR2B, POLR3A, POMT2, PPIE, PPM1H, PPP1R14C, PPP1R8, PPP3CB, PPT1, PRDM12, PRDM8, PRDX2, PRELID2, PREX1, PRKAG1, PRKCQ, PRKCZ, PRKD2, PRKG1, PROCR,
PROSER3, PRPF38A, PRPF38B, PRR7, PRSS55, PRXL2A, PSMG2, PSRC1, PTP4A2, PTPN2, PTPRN2, PTPRU, PYURF, QSER1, QTGAL, RAB11FIP3, RAB11FIP4, RAB29, RAB32, RABGGTB, RADX, RAP1GAP2, RAPH1, RARG, RASA3,
RAVER2, RBM17, RBP7, RCAN3, RCCD1, REPS1, RER1, RFTN1, RFX5, RIMS3, RIMS4, RMC1, RMND1, RNASE12, RNASET2, RNF122, RNF123, RNF157, RNF19B, RNF207, RNF220, RNMT, RORA, RPAP2, RPF1,
RPL11, RPL13A, RPL15, RPL17-C18orf32, RPL18A, RPL22, RPL23, RPL23A, RPL27A, RPL28, RPL3, RPL31, RPL32, RPL34, RPL35A, RPL37A, RPL4, RPL41, RPL5, RPLP0, RPLP1, RPP38, RPRD1A, RPS11, RPS12,
RPS13, RPS16, RPS19, RPS20, RPS21, RPS23, RPS24, RPS27A, RPS29, RPS5, RPS6KA1, RPS8, RPS9, RPSA, RSBN1, RSU1, RTKN2, SAMD5, SAPCD2, SBK1, SCD5, SCMH1, SDAD1, SDHB, SEC31A,
SEC31B, SEH1L, SEMA4A, SEPHS1, SEPHS2, SEPTIN11, SERAC1, SERINC2, SFMBT2, SGPL1, SH3RF3, SHLD2, SHROOM3, SIRT1, SKA1, SLC12A7, SLC18B1, SLC1A1, SLC25A33, SLC25A6, SLC29A3, SLC33A2, SLC35D1, SLC35E2B, SLC39A6,
SLC47A1, SLC68A1, SLC8B1, SLC9A5, SLF2, SMIM26, SMIM3, SNAPC2, SNCAIP, SNIP1, SNRPA, SNX1, SNX7, SNX8, SOCS2, SORD, SORT1, SPIRE1, SPSB1, SRP72, SS18, SS18L2, SSX2IP, ST3GAL3, ST6GAL1,
STAM, STAMBPL1, STARD9, STBD1, STIL, STK11IP, STK36, STPG1, STRADB, STRIP1, STS, STX10, SUPV3L1, SVBP, SYCP2, SYMPK, SYNGR1, SYT10, TAC4, TAF12, TAF4B, TARS2, TBCK, TCEANC2, TCTN3,
TESC, TEX15, TEX264, TFB1M, THBS4, THEM6, THNSL1, TIGD2, TINAGL1, TIPE1, TLN2, TMCO4, TMEM150C, TMEM242, TMEM254, TMEM51, TMEM53, TNFRSF25, TNKS2, TOMM7, TOP1MT, TOX2, TP53I11, TP73, TPST2,
TRAK2, TRAP1, TRAPPC3, TRAPPC8, TRDMT1, TRIM37, TRIM65, TRIM66, TRIM7, TRIT1, TRNAU1AP, TSC1, TSC2, TSKU, TSPAN12, TSPAN15, TSPAN9, TTC21A, TTC21B, TTC23, TTC31, TTC36, TTC39C, TUBB6, TXLNA,
TXNDC12, TXNRD1, TYMS, TYSND1, TYW3, UBA6, UBE4B, UBXN11, UCKL1, ULBP3, ULK3, UPF2, UQCRH, UROD, USO1, USP14, USP3, USP46, USP48, USP54, USP6NL, UST, UTP3, VAPA, VASH1,
VAV2, VDAC2, VIM, VPS13A, VPS13C, VPS13D, VPS45, VRK2, VTA1, WAC, WAPL, WASF2, WASHC2A, WASHC2C, WBP1L, WDFY3, WDPCP, WDR12, WDR37, WDTC1, WLS, WNT5A, WRAP73, WSCD1, WTAP,
XPNPEP3, YIF1B, YME1L1, YTHDF2, ZBTB48, ZC3H12B, ZC3H15, ZCCHC17, ZCCHC24, ZDHHC19, ZFYVE27, ZFYVE9, ZKSCAN2, ZMIZ1, ZMYM4, ZNF132, ZNF248, ZNF25, ZNF275, ZNF32, ZNF397, ZNF503, ZNF514, ZNF521, ZNF558,
ZNF580, ZNF584, ZNF589, ZNF629, ZNF684, ZNF789, ZSCAN20, ZSWIM5, ZSWIM8, ZZZ3
